Organism: Homo sapiens
Source: Harmonizome dataset LINCS L1000 CMAP Signatures of Differentially Expressed Genes for Small Molecules
Set type: small molecule perturbation
Association: gene-small molecule associations by differential expression of gene following small molecule perturbation
Measurement: gene expression by L1000 assay

Increased expression (113):
- DNMT3A (DNA methyltransferase 3 alpha)
- DEPP1 (DEPP autophagy regulator 1)
- CRABP2 (cellular retinoic acid binding protein 2)
- MGLL (monoglyceride lipase)
- WDR45 (WD repeat domain 45)
- NPDC1 (neural proliferation, differentiation and control 1)
- PRUNE2 (prune homolog 2 with BCH domain)
- SFRP4 (secreted frizzled related protein 4)
- SLC2A10 (solute carrier family 2 member 10)
- SPINK1 (serine peptidase inhibitor Kazal type 1)
- IRS2 (insulin receptor substrate 2)
- HOXD1 (homeobox D1)
- TIPARP (TCDD inducible poly(ADP-ribose) polymerase)
- RFTN1 (raftlin, lipid raft linker 1)
- FOXO4 (forkhead box O4)
- AKR1C1 (aldo-keto reductase family 1 member C1)
- PAWR (pro-apoptotic WT1 regulator)
- BHLHE41 (basic helix-loop-helix family member e41)
- SRI (sorcin)
- CCN2 (cellular communication network factor 2)
- TUBA1A (tubulin alpha 1a)
- SCGB2A1 (secretoglobin family 2A member 1)
- TRIB2 (tribbles pseudokinase 2)
- RND3 (Rho family GTPase 3)
- IFI6 (interferon alpha inducible protein 6)
- BEX4 (brain expressed X-linked 4)
- INAVA (innate immunity activator)
- PDZD2 (PDZ domain containing 2)
- PCK1 (phosphoenolpyruvate carboxykinase 1)
- PTGS2 (prostaglandin-endoperoxide synthase 2)
- ZFPM2 (zinc finger protein, FOG family member 2)
- ADGRF5 (adhesion G protein-coupled receptor F5)
- CLIC5 (CLIC family member 5)
- TP53I3 (tumor protein p53 inducible protein 3)
- ANXA4 (annexin A4)
- FEZ1 (fasciculation and elongation protein zeta 1)
- TRAF5 (TNF receptor associated factor 5)
- DHRS3 (dehydrogenase/reductase 3)
- C14orf132 (chromosome 14 open reading frame 132)
- ME3 (malic enzyme 3)
- MVP (major vault protein)
- CHAC1 (ChaC glutathione specific gamma-glutamylcyclotransferase 1)
- ARNT2 (aryl hydrocarbon receptor nuclear translocator 2)
- TRAPPC6A (trafficking protein particle complex subunit 6A)
- RAP1GAP (RAP1 GTPase activating protein)
- LGALS8 (galectin 8)
- DOK5 (docking protein 5)
- RARRES2 (retinoic acid receptor responder 2)
- NDRG1 (N-myc downstream regulated 1)
- EPS8L3 (EPS8 signaling adaptor L3)
- DPYSL2 (dihydropyrimidinase like 2)
- SEL1L3 (SEL1L family member 3)
- THBS1 (thrombospondin 1)
- MAOA (monoamine oxidase A)
- ZNF395 (zinc finger protein 395)
- MSLN (mesothelin)
- OPTN (optineurin)
- GREM1 (gremlin 1, DAN family BMP antagonist)
- EFNA1 (ephrin A1)
- CEMIP (cell migration inducing hyaluronidase 1)
- ATP2A3 (ATPase sarcoplasmic/endoplasmic reticulum Ca2+ transporting 3)
- LXN (latexin)
- DKK3 (dickkopf Wnt signaling pathway inhibitor 3)
- PAPSS2 (3'-phosphoadenosine 5'-phosphosulfate synthase 2)
- ATF3 (activating transcription factor 3)
- LBH (LBH regulator of Wnt signaling pathway)
- RPL37A (ribosomal protein L37a)
- ANXA1 (annexin A1)
- ASS1 (argininosuccinate synthase 1)
- PRSS23 (serine protease 23)
- PSMB8 (proteasome 20S subunit beta 8)
- SKAP2 (src kinase associated phosphoprotein 2)
- TNFSF10 (TNF superfamily member 10)
- NSG1 (neuronal vesicle trafficking associated 1)
- ARMCX1 (armadillo repeat containing X-linked 1)
- ZC2HC1A (zinc finger C2HC-type containing 1A)
- SPINT1 (serine peptidase inhibitor, Kunitz type 1)
- EDN1 (endothelin 1)
- BGN (biglycan)
- CP (ceruloplasmin)
- GSN (gelsolin)
- AMIGO2 (adhesion molecule with Ig like domain 2)
- HPGD (15-hydroxyprostaglandin dehydrogenase)
- RGCC (regulator of cell cycle)
- AKR1C2 (aldo-keto reductase family 1 member C2)
- CDC42BPA (CDC42 binding protein kinase alpha)
- ACSL5 (acyl-CoA synthetase long chain family member 5)
- TRIM22 (tripartite motif containing 22)
- FABP4 (fatty acid binding protein 4)
- TOX (thymocyte selection associated high mobility group box)
- TRD (T cell receptor delta locus)
- SST (somatostatin)
- PTPRN2 (protein tyrosine phosphatase receptor type N2)
- GAS6 (growth arrest specific 6)
- 1060P11.3
- PTGIS (prostaglandin I2 synthase)
- ACKR3 (atypical chemokine receptor 3)
- SCG5 (secretogranin V)
- GNB5 (G protein subunit beta 5)
- TRDV3 (T cell receptor delta variable 3)
- OPHN1 (oligophrenin 1)
- MAFF (MAF bZIP transcription factor F)
- CHI3L1 (chitinase 3 like 1)
- DPYSL3 (dihydropyrimidinase like 3)
- KCNJ2 (potassium inwardly rectifying channel subfamily J member 2)
- C6orf62 (chromosome 6 open reading frame 62)
- EGFL6 (EGF like domain multiple 6)
- FILIP1L (filamin A interacting protein 1 like)
- CYP4B1 (cytochrome P450 family 4 subfamily B member 1)
- MECOM (MDS1 and EVI1 complex locus)
- CYP1B1 (cytochrome P450 family 1 subfamily B member 1)
- WDTC1 (WD and tetratricopeptide repeats 1)
- ERBB3 (erb-b2 receptor tyrosine kinase 3)

Decreased expression (58):
- CTSC (cathepsin C)
- PPIF (peptidylprolyl isomerase F)
- AURKA (aurora kinase A)
- COQ2 (coenzyme Q2, polyprenyltransferase)
- TPX2 (TPX2 microtubule nucleation factor)
- SACS (sacsin molecular chaperone)
- UBE2S (ubiquitin conjugating enzyme E2 S)
- BIRC5 (baculoviral IAP repeat containing 5)
- CENPF (centromere protein F)
- ANP32E (acidic nuclear phosphoprotein 32 family member E)
- PHLDA1 (pleckstrin homology like domain family A member 1)
- LMNB2 (lamin B2)
- VCAN (versican)
- BMI1 (BMI1 proto-oncogene, polycomb ring finger)
- TNC (tenascin C)
- KIF2C (kinesin family member 2C)
- DLGAP5 (DLG associated protein 5)
- TACC3 (transforming acidic coiled-coil containing protein 3)
- HSPA4L (heat shock protein family A (Hsp70) member 4 like)
- NGRN (neugrin, neurite outgrowth associated)
- PHGDH (phosphoglycerate dehydrogenase)
- YES1 (YES proto-oncogene 1, Src family tyrosine kinase)
- SORD (sorbitol dehydrogenase)
- FASTKD5 (FASTK mitochondrial RNA regulator 5)
- MCM10 (minichromosome maintenance 10 replication initiation factor)
- AMD1 (adenosylmethionine decarboxylase 1)
- CCNA2 (cyclin A2)
- PLK1 (polo like kinase 1)
- KIF20A (kinesin family member 20A)
- GRB14 (growth factor receptor bound protein 14)
- CLTB (clathrin light chain B)
- PBK (PDZ binding kinase)
- COL4A5 (collagen type IV alpha 5 chain)
- GSPT1 (G1 to S phase transition 1)
- DEFB1 (defensin beta 1)
- SKIC8 (SKI8 subunit of superkiller complex)
- PEX3 (peroxisomal biogenesis factor 3)
- BCLAF1 (BCL2 associated transcription factor 1)
- CXCL1 (C-X-C motif chemokine ligand 1)
- NUP98 (nucleoporin 98 and 96 precursor)
- RGS2 (regulator of G protein signaling 2)
- PAICS (phosphoribosylaminoimidazole carboxylase and phosphoribosylaminoimidazolesuccinocarboxamide synthase)
- DDX10 (DEAD-box helicase 10)
- LAMC1 (laminin subunit gamma 1)
- ABAT (4-aminobutyrate aminotransferase)
- SNX11 (sorting nexin 11)
- SLC19A2 (solute carrier family 19 member 2)
- CENPA (centromere protein A)
- CXCL12 (C-X-C motif chemokine ligand 12)
- PIK3R1 (phosphoinositide-3-kinase regulatory subunit 1)
- CHSY1 (chondroitin sulfate synthase 1)
- ECI2 (enoyl-CoA delta isomerase 2)
- IL6ST (interleukin 6 cytokine family signal transducer)
- CENPE (centromere protein E)
- ENOSF1 (enolase superfamily member 1)
- LAPTM4B (lysosomal protein transmembrane 4 beta)
- SHCBP1 (SHC binding and spindle associated 1)
- PRC1 (protein regulator of cytokinesis 1)

Set: BRD-K08589866_OSI-906_HT29_24.0_h_10.0_um
